Organism: Homo sapiens
Source: Harmonizome dataset LINCS L1000 CMAP Chemical Perturbation Consensus Signatures
Set type: small molecule perturbation
Association: gene-small molecule associations by differential expression of gene following small molecule perturbation
Measurement: gene expression by L1000 assay

Increased expression (199):
TTLL5, ZZEF1, DNMBP, TEX261, FADS1, ACACB, ACACA, CCNJL, CHST11, LEP, TTC19, ADGRE5, RHOF, LETM1, JOSD1, CTNND2, DENND2A, ENTREP3, ADAMTSL2, PMP22, DENND5B, NLGN3, PIWIL2, ESRRB, ALOX12B,
PCDH9, KRT3, NOLC1, ARHGEF40, ARHGAP19, CIDEC, ZNF609, TRAM2, SNTB2, NMB, LRP8, ACLY, PITPNA, SLC9A2, ASTN1, ZBTB16, TNXB, MATN2, ANK2, GRB10, MAP4K4, ASAP3, CRYBB2, MMP2, NF2,
KIF16B, TIMP4, INSRR, NTN3, HK1, RXRG, AQP7, CRHR1, ITGA7, LRCH4, PPY2P, ATP1B3, FABP3, PLCE1, SLC52A2, S1PR2, AGO2, LIMK1, STEAP1B, EIF5B, ABHD4, ANKFY1, CS, UBR4, GAS2L1,
ACTMAP, HYDIN, ESPN, DRD3, SEMA6A, AP3S2, ENAH, COL9A3, NUDT18, TMEM184B, CRTC3, MATN4, ACADS, IQGAP1, SPECC1L, RTCB, DHRS11, ADIPOQ, ZNF385D, PLEKHA4, MAP7D1, CITED1, SRGAP3, FAM168B, NOS2,
LAMP1, MICALL1, FER, TNMD, GNS, UNC119B, PTPRS, FAM215A, NCK2, STAT3, GTPBP1, RDH5, GUCY2D, VSTM4, CBX6, IL36R, GARRE1, SRPX, VCX2, IFT27, BLVRA, PCSK5, ALX3, PDCD11, MIEF1,
PXDC1, GRAMD1B, MACF1, AMHR2, GRIK4, FZD2, TGFA, LDLR, PRRC2C, EMP3, ACKR1, IGF2BP2, BLVRB, TRIM9, TMEM255A, NUDC, ROM1, SRSF4, ECE1, TATDN2, TCIRG1, GUCA2A, ARMH3, PLIN1, HMG20A,
PPP1R1A, ARHGEF6, SLC29A1, C11orf21, TLE6, ACHE, SOX2, HHLA2, GSPT1, S100A11, PSME4, DXO, INPP5K, CHAF1A, PTBP1, PI15, LAMB1, TMEM131, CILK1, POLR3G, RRP1B, ATP1B2, GRK1, DNAJB2, TUBAL3,
TMX2, SYNPO, ALPG, CD177, PDE8A, GFPT2, RBM28, PTCH1, DHCR7, ALG3, WDTC1, CDK4, UBTD1, CRACDL, TXN2, MT1X, DDX21, CLEC16A, CNOT1, GIP, GOLGA3, KRT85, PANK2, HARS1

Decreased expression (216):
HSP90B2P, STK25, ITGB5, CBR1, TFAP2A, MRPL44, STX1A, KRT23, CEL, AHR, PDLIM3, MICU2, NDUFA10, UBE2W, ST6GALNAC5, EED, OBI1, CYP2E1, RIMBP2, CTAGE9, GUCY1B1, CXCL10, FOXN2, RNF139, TMPRSS4,
PCDH7, CP, APOM, SLFN12, ACTL6B, LPAR6, DLGAP2, DUSP11, RBM7, LECT2, NUP62, PSG4, ENC1, THAP4, RGN, COX7A1, GAD2, FGGY, MED4, ANAPC15, SCGB2A1, TDO2, SAMSN1, DYNC1LI1, CHST4,
SULF1, ETS2, S100A14, STAU2, RTP4, C1orf105, CDK14, RBM4B, AGTR1, OLR1, NUP42, CHMP1B, PSMG2, MUC5B, RAB2A, CLEC7A, TMEM106B, ABCB4, MTDH, GABRA4, CACNG3, ITIH2, ALDH3A2, APOBEC3G, CD14,
ATG7, ABI1, C3AR1, IFNGR1, CCDC90B, ARL6IP5, MEIS1, PCSK2, SHANK2, BTBD8, IL21, STK17B, ADCYAP1, MRPS22, NDUFB5, MGMT, C8B, ZNF277, AASDHPPT, CASQ2, MACROD1, HOXB2, CCL20, PCLAF, PLEKHF2,
ANKRD12, FBXL2, GRHL2, SDS, OR7A5, F5, COPS5, ETNPPL, CDH13, CLEC2B, CD69, ANO3, PSMC6, AAK1, MFF, CHST1, ZNF136, SPP2, FGF7, CFHR2, HAO1, TFAM, SNAP91, CRP, TIPRL,
EMX2, CCL7, COL10A1, RPL27, TCAF1, PMPCB, PSG7, AKR1C4, MTPAP, SDHD, EVI2A, AP1AR, ADH1A, SLCO1B1, ENTPD1, SLC10A1, PSG6, PDLIM5, KIT, FMR1, TMEM242, FKBP1B, FUZ, HSPB3, APCS,
ITGBL1, RSRC1, MTMR6, OTC, TMEM183A, HTR2A, ART1, AOX1, AK5, COPS4, PSG5, SCN3B, ESRP2, MTERF4, N4BP1, SERPINC1, THOC7, TRIM48, SPIN1, GABRA1, PTS, ASNSD1, PLSCR1, SMPX, TMEM168,
AKAP1, THAP1, CYB5R4, LRTM1, MYOM1, APOA1, DBR1, FGA, PLCB1, CHODL, STK38L, RNF39, DDX60, IFNA4, CXCL8, COMMD3, COPS8, RB1, ANKRD46, RAP1A, MAD2L1, ZFAND1, HNMT, PDCD10, MEGF9,
CAV3, PASK, BSN, ZNHIT3, HTR1E, TMEM11, CSN3, BMI1, ZNF195, THAP12, FGL1, ABCB6, TMPO, SMG1, ZNF148, ITIH3

Gene set: BRD-K69580972
